Tanespimycin (17-AAG) GSE19638 mcf7:140
Homo sapiens, Enrichr library MCF7 Perturbations from GEO

Study: GSE19638
Set type: genes differentially expressed in MCF7 cells after a perturbation
Resource: http://www.ncbi.nlm.nih.gov/geo/

Up-regulated or higher (210):
CAP2, PPP2CB, CSRP2, LOXL1, PTMAP5, DPYSL2, CCNG1, NCOA3, COX6C, TOB1, PPME1, SOD1, HSD17B7, RPS25, CDK1, HSPB1, RPS8, MICA, CCT4, SQOR, RPS5, KPNA2, OSR2, HSBP1, TYW3,
SELENOW, ZFAND2A, BCAP31, HSPA4L, GTF3C6, DEDD2, MTCH1, NUCKS1, UBE2C, AURKA, GOLPH3L, CCT6A, LAP3, PRDX6, ANKMY2, ISCA2, MORF4L2, H2BC21, DNAJA4, MT-CO1, EPCAM, ARL6IP5, UGCG, HSP90B1, NORAD,
FXR1, PTMA, GPHRB, H3-3B, C6orf62, GTF3C3, AHSA1, NAA50, NGRN, TSEN15, SLBP, PRR13, CCNG2, SERPINH1, INSIG1, TMEM97, STAG2, RAB13, KLHL12, SNAP23, DKK1, HSPH1, CACYBP, SNX3, CLU,
LOC100288985, RPL27, CCDC117, CS, RPL39, CCT3, TCP1, LGALS1, APP, GPRASP2, RPS13, OSBPL1A, CRYZ, SARAF, CHRNA5, BANF1, HSPA6, CCNB1, MYO5C, ABHD3, ARRDC4, TSPAN13, HSPA8, DYNLL1, CASP7,
P4HA2, HSPA9, HACD3, BOD1, ATP1B1, S100A14, TPD52L2, SERP1, HIKESHI, PRDX1, RPL22L1, LMAN2L, BAG3, HSPA4, TSPYL4, DNAJB6, TXNRD1, HMMR, LRIF1, HSPA1B, UBQLN1, ST13, RPS14P3, DNAJB1, RBM23,
PAPOLA, FKBP4, EIF3E, HSPE1, SAMTOR, WDR82, HSP90AB1, ATP6V1G1, PI4K2B, MRPS6, RHBDD2, PSMC1, NAP1L2, SPR, TAF7, BASP1, HSPA1A, FTL, MORC4, CPNE3, INTS2, HIBCH, TXNIP, EIF5, CLDN12,
YWHAG, HSPD1, NME7, LMBR1, PLOD3, DNAJB4, TRMT112, CCT2, SRP14, CHORDC1, NUDC, HSP90AA1, PDIA6, PSMC6, DNAJA1, MKNK2, GPX8, PTPRK, PTGES3, SH3BGR, ARL6IP1, GPBP1, CKS2, PTTG1, UBB,
CA12, PDCD4, CENPA, KIF14, PNRC2, SACK1D, ANLN, STIP1, TMEM135, PCBD1, PNRC1, GPN1, HSPA5, HSPB8, RSRC2, H1-0, SLC7A5, SLIRP, CKS1B, TSPYL1, PSMD10, BCAS3, TMEM263, MRPL18, H4C3,
SURF4, GPHRA, RPL8, PRKAR1A, LOC100507455, SGPP1, PPID, UBC, TRIM16, AZIN1

Down-regulated or lower (390):
ABCE1, ACKR3, ACTB, ACTG1, ADIPOR2, AFG3L2, AMD1, AMIGO2, ANXA2, AP2M1, APEX1, AREG, ARF4, ARPC3, ARPC5L, ASS1, ATAD2, ATF4, ATIC, ATOX1, ATP1A1, ATP5F1B, ATP5MC3, ATP5MG, ATP5MK,
ATP5PB, ATP6V0D1, ATP6V1F, BEX3, BLOC1S4, BMP7, BRIP1, BYSL, C11ORF48, C14orf119, CALM2, CBX4, CCNB1IP1, CCND1, CCNE2, CDK4, CDT1, CDV3, CEBPB, CERS2, CETN3, CFAP20, CHCHD1, CHCHD2, CHMP4A,
CIAO2B, CIB1, CLDN3, CLIC1, CLIC3, CMC2, COPS5, CORO1C, COX6B1, COX7A2L, COX8A, CRIP2, CSE1L, CSNK2B, CTPS1, CXXC5, CYC1, CYCS, CYFIP1, DAD1, DCPH1, DCTPP1, DDX1, DDX21, DDX39A,
DDX46, DDX47, DDX5, DEK, DENR, DHX15, DKC1, DNAJA3, DNMT1, DOK7, DSP, DYNLT1, ECHS1, EEF1A2, EEF1B2, EGR3, EIF2B2, EIF2S1, EIF3D, EIF3G, EIF3J, EIF4A3, EIF4H, ENO1, ENOPH1,
ERH, ERRFI1, ESRP1, ETF1, EXOSC8, EZH2, F8A1, FBL, FEN1, FTSJ3, G6PD, GABARAP, GCH1, GCSHP5, GDI2, GFUS, GGCT, GINS1, GLRX2, GLRX5, GMPS, GNB2, GNL3, GNPNAT1, GTF2H2,
GTF2IP1, GTPBP4, GYG1, H2AJ, H2AZ1, H3P6, HAT1, HIF1A, HINT1, HK1, HNRNPA1, HNRNPAB, HNRNPC, HNRNPF, IARS1, ID1, ID2, ID3, IER2, IER3, IER5, ILF2, IMP3, IMP4, IMPDH2,
IRAK1, IRF2BPL, ISOC1, JPT1, JTB, KARS1, KHDC4, KLF10, KRT18, KRT80, KRT81, LAPTM4A, LARP1, LINC00623, LOC100506847, LOC728825, LOC729680, LRATD2, LRRC47, LTAP1, LYSET, LYSMD2, MAD2L1, MAEA, MAPK6,
MAT2A, MCM2, MCM3, MCM6, MCM7, MELK, MIR21, MLPH, MOAP1, MORC2, MREG, MRM2, MRPL14, MRPL15, MRPL3, MRPL32, MRPL36, MRPL51, MRPS2, MRPS21, MRPS23, MRPS30, MSH2, MT-CO2, MT-ND2,
MT1H, MT2A, MTERF3, MTHFD1, MYBL2, MYC, MYL12A, MYL12B, NAA20, NAE1, NARS1, NBPF10, NBPF14, NBPF15, NCBP2, NCBP2AS2, NCOA4, NELFCD, NELFE, NET1, NFKBIA, NHERF1, NHP2, NIFK, NMD3,
NME1, NOB1, NOL11, NOLC1, NONO, NOP10, NOP58, NPM1, NQO1, NR2F2, NRIP1, NSA2, NSUN5, NUDT19, NUP107, NUP85, NXT1, PAICS, PCNA, PDCD10, PDF, PFKFB3, PHB2, PHLDA2, PKD1P1,
PKM, PLEKHF2, PMEPA1, PNP, PNPT1, PODXL, POLE3, POLR2G, POLR2H, POP7, PPA1, PPM1D, PPP1CA, PRIM1, PRMT6, PSMG1, PSMG2, PSMG3, PTRH2, PTTG1IP, PUS7, RAB1A, RAD51C, RAN, RAP1B,
RBBP7, RBM4, RFC4, RHOBTB3, RHOD, RNF4, RPF2, RPL12, RPL13AP6, RPL23A, RPL24, RPL35A, RPL36, RPL36AL, RPL7A, RPL7L1, RPLP0, RPP40, RPS17, RPS4X, RPS6KB1, RRM2, RRS1, RUSC1, S100A10,
S100A16, S100P, SAP18, SAPCD2, SCRIB, SDC3, SDHAP1, SEC11A, SEMA3C, SF3B4, SF3B5, SFN, SHLD2, SLC10A3, SLC16A6, SLC1A5, SLC25A32, SLC25A5, SLC38A2, SLC6A14, SMAGP, SNHG1, SNHG16, SNHG19, SNHG8,
SNRNP25, SNRPA1, SNRPB, SOX4, SPCS1, SRP19, SRSF1, SRSF2, SRSF7, SSR2, STARD7, STAU1, STRA13, STUB1, SUCO, SULF2, SUPT16H, SYTL2, TAX1BP3, TFF1, TFRC, THOC3, THOC7, TIMCC, TIMP1,
TMEM138, TNFRSF12A, TNFRSF21, TOMM6, TOP2B, TOPBP1, TRA2B, TRIB3, TRIP13, TRMT5, TUBB, TUBB4B, TUSC1, TYMS, UAP1, UBA2, UBA52, UBE2S, UCK2, UFD1, UHRF1, UNG, UQCRC2, UQCRFS1, UTP18,
UTP4, VDAC2, VMP1, WDR3, WDR74, XBP1, XPOT, XRCC5, YWHAB, ZCCHC8, ZFP36L2, ZMYND19, ZNF217, ZNF367, ZWINT
